Set: Down-regulated Genes In The Heart Of HD Q175 Mice PMID26900923
Species: Mus musculus
Database: Enrichr library HDSigDB Mouse 2021
Study: PMID:26900923
Set type: gene signatures collected for Huntington's disease research
Resource: https://www.hdinhd.org/

Genes (22):
- Prune2 (prune homolog 2)
- Csf3r (colony stimulating factor 3 receptor)
- Itga2b (integrin alpha 2b)
- Cdh4 (cadherin 4)
- Trim7 (tripartite motif-containing 7)
- Ankrd44 (ankyrin repeat domain 44)
- Htt (huntingtin)
- Sell (selectin, lymphocyte)
- Treml2 (triggering receptor expressed on myeloid cells-like 2)
- Xpo4 (exportin 4)
- Gpam (glycerol-3-phosphate acyltransferase, mitochondrial)
- Csf2rb2 (colony stimulating factor 2 receptor, beta 2, low-affinity (granulocyte-macrophage))
- Tcp11l2 (t-complex 11 (mouse) like 2)
- Il1b (interleukin 1 beta)
- S100a9 (S100 calcium binding protein A9 (calgranulin B))
- Mmp8 (matrix metallopeptidase 8)
- S100a8 (S100 calcium binding protein A8 (calgranulin A))
- Nabp1 (nucleic acid binding protein 1)
- Gnb3 (guanine nucleotide binding protein (G protein), beta 3)
- Pacsin2 (protein kinase C and casein kinase substrate in neurons 2)
- Scn4a (sodium channel, voltage-gated, type IV, alpha)
- Cln6 (ceroid-lipofuscinosis, neuronal 6)
